Gene set: LJP005 MCF10A 3H-geldanamycin-0.04
Species: Homo sapiens
Database: Enrichr library LINCS L1000 Chem Pert
Set type: genes differentially expressed after treatment with a drug or compound
Resource: https://clue.io/

Up-regulated or higher (50):
- PEG3 (paternally expressed 3)
- CRYAB (crystallin alpha B)
- HSPB1 (heat shock protein family B (small) member 1)
- RPS11 (ribosomal protein S11)
- RGS1 (regulator of G protein signaling 1)
- TMEM97 (transmembrane protein 97)
- TGFBI (transforming growth factor beta induced)
- S100A7 (S100 calcium binding protein A7)
- ATP6V0E1 (ATPase H+ transporting V0 subunit e1)
- NPTX2 (neuronal pentraxin 2)
- PBX1 (PBX homeobox 1)
- IER5 (immediate early response 5)
- AEBP1 (AE binding protein 1)
- HSPA6 (heat shock protein family A (Hsp70) member 6)
- XIST (X inactive specific transcript)
- IGKV4-1 (immunoglobulin kappa variable 4-1)
- DNAJB1 (DnaJ heat shock protein family (Hsp40) member B1)
- HSPA2 (heat shock protein family A (Hsp70) member 2)
- HMOX1 (heme oxygenase 1)
- LIMCH1 (LIM and calponin homology domains 1)
- RPL27A (ribosomal protein L27a)
- BAG3 (BAG cochaperone 3)
- P4HA2 (prolyl 4-hydroxylase subunit alpha 2)
- CACYBP (calcyclin binding protein)
- GJA1 (gap junction protein alpha 1)
- HSPA5 (heat shock protein family A (Hsp70) member 5)
- HERPUD1 (homocysteine inducible ER protein with ubiquitin like domain 1)
- PEX11A (peroxisomal biogenesis factor 11 alpha)
- MAF (MAF bZIP transcription factor)
- CLEC2B (C-type lectin domain family 2 member B)
- IKBKE (inhibitor of nuclear factor kappa B kinase subunit epsilon)
- CDH11 (cadherin 11)
- SERPINH1 (serpin family H member 1)
- HSPA1A (heat shock protein family A (Hsp70) member 1A)
- SCYL3 (SCY1 like pseudokinase 3)
- DLK1 (delta like non-canonical Notch ligand 1)
- IGL (immunoglobulin lambda locus)
- MALT1 (MALT1 paracaspase)
- ANK3 (ankyrin 3)
- PIR (pirin)
- MLLT11 (MLLT11 transcription factor 7 cofactor)
- QPRT (quinolinate phosphoribosyltransferase)
- ECM1 (extracellular matrix protein 1)
- KRT7 (keratin 7)
- HSPH1 (heat shock protein family H (Hsp110) member 1)
- RPL38 (ribosomal protein L38)
- NUPR1 (nuclear protein 1, transcriptional regulator)
- PPP1R3C (protein phosphatase 1 regulatory subunit 3C)
- DNAJA1 (DnaJ heat shock protein family (Hsp40) member A1)
- HSPA8 (heat shock protein family A (Hsp70) member 8)

Down-regulated or lower (61):
- EGR1 (early growth response 1)
- CSTA (cystatin A)
- GOLM1 (golgi membrane protein 1)
- NRN1 (neuritin 1)
- NT5E (5'-nucleotidase ecto)
- CYP1A1 (cytochrome P450 family 1 subfamily A member 1)
- SRSF6 (serine and arginine rich splicing factor 6)
- AKAP12 (A-kinase anchoring protein 12)
- DUSP6 (dual specificity phosphatase 6)
- TNFAIP6 (TNF alpha induced protein 6)
- VCAN (versican)
- CLC (Charcot-Leyden crystal galectin)
- TIPARP (TCDD inducible poly(ADP-ribose) polymerase)
- BACH2 (BACH transcriptional regulator 2)
- HSD11B1 (hydroxysteroid 11-beta dehydrogenase 1)
- F3 (coagulation factor III, tissue factor)
- F13A1 (coagulation factor XIII A chain)
- FRY (FRY microtubule binding protein)
- HES1 (hes family bHLH transcription factor 1)
- STK39 (serine/threonine kinase 39)
- EGR3 (early growth response 3)
- ENPP2 (ectonucleotide pyrophosphatase/phosphodiesterase 2)
- GDF15 (growth differentiation factor 15)
- ADORA2B (adenosine A2b receptor)
- THSD7A (thrombospondin type 1 domain containing 7A)
- ETS2 (ETS proto-oncogene 2, transcription factor)
- SEMA6A (semaphorin 6A)
- PPP3CA (protein phosphatase 3 catalytic subunit alpha)
- SPP1 (secreted phosphoprotein 1)
- TFF3 (trefoil factor 3)
- NFKBIA (NFKB inhibitor alpha)
- LEPR (leptin receptor)
- AREG (amphiregulin)
- IER3 (immediate early response 3)
- F2RL1 (F2R like trypsin receptor 1)
- EREG (epiregulin)
- ADRB2 (adrenoceptor beta 2)
- EGFR (epidermal growth factor receptor)
- TNC (tenascin C)
- MYC (MYC proto-oncogene, bHLH transcription factor)
- DDX3Y (DEAD-box helicase 3 Y-linked)
- EPS8 (EGFR pathway substrate 8, signaling adaptor)
- KDM5D (lysine demethylase 5D)
- SERPINE1 (serpin family E member 1)
- RPS4Y1 (ribosomal protein S4 Y-linked 1)
- CD24 (CD24 molecule)
- IGFBP6 (insulin like growth factor binding protein 6)
- DCLK1 (doublecortin like kinase 1)
- MME (membrane metalloendopeptidase)
- ZFP36L2 (ZFP36 like 2 zinc finger CCCH-type)
- DUSP4 (dual specificity phosphatase 4)
- FAM171A1 (family with sequence similarity 171 member A1)
- TP53I3 (tumor protein p53 inducible protein 3)
- PLA2G2A (phospholipase A2 group IIA)
- SYBU (syntabulin)
- TFF1 (trefoil factor 1)
- CCN2 (cellular communication network factor 2)
- CYP1B1 (cytochrome P450 family 1 subfamily B member 1)
- EIF1AY (eukaryotic translation initiation factor 1A Y-linked)
- TKT (transketolase)
- CEACAM5 (CEA cell adhesion molecule 5)
